# guanfacine-4660

Organism: Homo sapiens
Source: Harmonizome dataset CMAP Signatures of Differentially Expressed Genes for Small Molecules
Set type: small molecule perturbation
Association: gene-small molecule associations by differential expression of gene following small molecule perturbation
Measurement: gene expression by microarray

Increased expression (98):
- ACAD10 (acyl-CoA dehydrogenase family member 10)
- AGAP2 (ArfGAP with GTPase domain, ankyrin repeat and PH domain 2)
- APBB1 (amyloid beta precursor protein binding family B member 1)
- APOD (apolipoprotein D)
- ARHGAP35 (Rho GTPase activating protein 35)
- ASCL1 (achaete-scute family bHLH transcription factor 1)
- ATP2C2 (ATPase secretory pathway Ca2+ transporting 2)
- BAAT (bile acid-CoA:amino acid N-acyltransferase)
- BBS9 (Bardet-Biedl syndrome 9)
- BMP8A (bone morphogenetic protein 8a)
- C2CD2L (C2CD2 like)
- CADM4 (cell adhesion molecule 4)
- CC2D1A (coiled-coil and C2 domain containing 1A)
- CD58 (CD58 molecule)
- CDK13 (cyclin dependent kinase 13)
- CEACAM5 (CEA cell adhesion molecule 5)
- CXCR4 (C-X-C motif chemokine receptor 4)
- DCTN2 (dynactin subunit 2)
- DIO3 (iodothyronine deiodinase 3)
- DOCK6 (dedicator of cytokinesis 6)
- DOHH (deoxyhypusine hydroxylase)
- DPF1 (double PHD fingers 1)
- DTX2P1-UPK3BP1-PMS2P11 (DTX2P1-UPK3BP1-PMS2P11 readthrough, transcribed pseudogene)
- EDIL3 (EGF like and discoidin domains 3)
- EML3 (EMAP like 3)
- ENG (endoglin)
- ENPEP (glutamyl aminopeptidase)
- ESRRG (estrogen related receptor gamma)
- FBXO22 (F-box protein 22)
- FETUB (fetuin B)
- FGFR1 (fibroblast growth factor receptor 1)
- FILIP1L (filamin A interacting protein 1 like)
- FLVCR2 (FLVCR choline and putative heme transporter 2)
- FUT6 (fucosyltransferase 6)
- GAS2L1 (growth arrest specific 2 like 1)
- GDPD3 (glycerophosphodiester phosphodiesterase domain containing 3)
- HCG9 (HLA complex group 9)
- HTR7 (5-hydroxytryptamine receptor 7)
- IFFO1 (intermediate filament family orphan 1)
- IGF1 (insulin like growth factor 1)
- IKBKB (inhibitor of nuclear factor kappa B kinase subunit beta)
- IL2 (interleukin 2)
- KCTD13 (potassium channel tetramerization domain containing 13)
- KRT6B (keratin 6B)
- LARP7 (La ribonucleoprotein 7, transcriptional regulator)
- LILRB3 (leukocyte immunoglobulin like receptor B3)
- LIMD2 (LIM domain containing 2)
- LIPG (lipase G, endothelial type)
- LRRFIP1 (LRR binding FLII interacting protein 1)
- MAP2K7 (mitogen-activated protein kinase kinase 7)
- MC2R (melanocortin 2 receptor)
- MIIP (migration and invasion inhibitory protein)
- MRAS (muscle RAS oncogene homolog)
- MST1 (macrophage stimulating 1)
- MUC4 (mucin 4, cell surface associated)
- MYH14 (myosin heavy chain 14)
- NAAA (N-acylethanolamine acid amidase)
- NBR2 (neighbor of BRCA1 lncRNA 2)
- NCF4 (neutrophil cytosolic factor 4)
- NIPAL2 (NIPA like domain containing 2)
- NTS (neurotensin)
- OAS1 (2'-5'-oligoadenylate synthetase 1)
- OGFR (opioid growth factor receptor)
- ONECUT2 (one cut homeobox 2)
- PAK1 (p21 (RAC1) activated kinase 1)
- PATZ1 (POZ/BTB and AT hook containing zinc finger 1)
- PEX6 (peroxisomal biogenesis factor 6)
- PLXNB3 (plexin B3)
- POU1F1 (POU class 1 homeobox 1)
- PRAMEF12 (PRAME family member 12)
- PRPH (peripherin)
- PTBP3 (polypyrimidine tract binding protein 3)
- PTGDR2 (prostaglandin D2 receptor 2)
- RABGAP1 (RAB GTPase activating protein 1)
- RFXAP (regulatory factor X associated protein)
- RPL23AP32 (ribosomal protein L23a pseudogene 32)
- RPS14 (ribosomal protein S14)
- RPS3A (ribosomal protein S3A)
- SCAPER (S-phase cyclin A associated protein in the ER)
- SLA (Src like adaptor)
- SLC2A3 (solute carrier family 2 member 3)
- SLC2A9 (solute carrier family 2 member 9)
- SMG6 (SMG6 nonsense mediated mRNA decay factor)
- SNN (stannin)
- SNTG1 (syntrophin gamma 1)
- SPI1 (Spi-1 proto-oncogene)
- STS (steroid sulfatase)
- STX7 (syntaxin 7)
- SULF1 (sulfatase 1)
- TBX1 (T-box transcription factor 1)
- TNFRSF25 (TNF receptor superfamily member 25)
- UTP14A (UTP14A small subunit processome component)
- UTP18 (UTP18 small subunit processome component)
- XDH (xanthine dehydrogenase)
- ZKSCAN8 (zinc finger with KRAB and SCAN domains 8)
- ZNF214 (zinc finger protein 214)
- ZNF34 (zinc finger protein 34)
- ZXDB (zinc finger X-linked duplicated B)

Decreased expression (99):
LYL1, KLHL28, SAMD9, PDGFRL, PWAR5, CYP27A1, CREB5, MBIP, SH2D2A, SERGEF, ME3, STEAP4, METTL16, MAFG, FARP2, CCDC198, RABEP1, ELP3, MSANTD2, METTL1, SCG5, TBL1XR1, RNF2, LRRK1, ALPK1,
FUT1, STAB2, RGS17, CRISPLD2, MFSD6, HOXA4, TRAPPC13, CORO1A, FAM110B, NPM3, CLDN1, EAF2, CLEC16A, PTK6, IRAK4, IL32, ZNF10, GEMIN8, GIT1, ACKR3, PARM1, FRMPD1, SLC9A2, CAMKMT, KDM8,
CSGALNACT1, SCIN, CMKLR2, TRPC5, LRP3, CNTLN, SMUG1, GABBR1, LOC202181, MEIS1, H1-3, APOL6, SLC5A2, KIAA0753, TSC22D4, ZFYVE16, LOC157562, PUS7L, CCNJ, ZNF671, PATJ, DEPTOR, LTC4S, CA11, R3HCC1L,
SPATA1, ZNF124, KBTBD4, OCA2, CD101, ACADSB, ZNF480, HERC3, MBL1P, AGO4, SCN9A, SNHG3, SRD5A3, TFAP4, H2AC15, GREB1L, TMEM209, GCNT2, H4C5, FKBP5, GNA13, ATAD5, BIK, ERN2
